Gene set: CPC006 PC3 24H-bo2 (inhibits rad51)-40.0
Species: Homo sapiens
Database: Enrichr library LINCS L1000 Chem Pert
Set type: genes differentially expressed after treatment with a drug or compound
Resource: https://clue.io/

Up-regulated or higher (53):
- MAPRE3 (microtubule associated protein RP/EB family member 3)
- JUN (Jun proto-oncogene, AP-1 transcription factor subunit)
- HEMK1 (HemK methyltransferase 1, mitochondrial release factors N(5)-glutamine)
- KLF3-AS1 (KLF3 antisense RNA 1)
- EPOR (erythropoietin receptor)
- ERG (ETS transcription factor ERG)
- PPP1R12B (protein phosphatase 1 regulatory subunit 12B)
- C2CD5 (C2 calcium dependent domain containing 5)
- MEIS3P1 (Meis homeobox 3 pseudogene 1)
- RSU1 (Ras suppressor protein 1)
- MELK (maternal embryonic leucine zipper kinase)
- MTMR7 (myotubularin related protein 7)
- AKR1C2 (aldo-keto reductase family 1 member C2)
- GAPDH (glyceraldehyde-3-phosphate dehydrogenase)
- HIGD1B (HIG1 hypoxia inducible domain family member 1B)
- CSTF1 (cleavage stimulation factor subunit 1)
- CHRNA9 (cholinergic receptor nicotinic alpha 9 subunit)
- ERLIN1 (ER lipid raft associated 1)
- SNCA (synuclein alpha)
- IGHM (immunoglobulin heavy constant mu)
- NVL (nuclear VCP like)
- CPA4 (carboxypeptidase A4)
- CBLL1 (Cbl proto-oncogene like 1)
- NOTCH1 (notch receptor 1)
- CYP2W1 (cytochrome P450 family 2 subfamily W member 1)
- ACAP1 (ArfGAP with coiled-coil, ankyrin repeat and PH domains 1)
- DICER1 (dicer 1, ribonuclease III)
- ARID1A (AT-rich interaction domain 1A)
- CRYGA (crystallin gamma A)
- ACAN (aggrecan)
- NBR1 (NBR1 autophagy cargo receptor)
- ATP6V0A2 (ATPase H+ transporting V0 subunit a2)
- CDHR1 (cadherin related family member 1)
- HSP90B1 (heat shock protein 90 beta family member 1)
- CACTIN (cactin, spliceosome C complex subunit)
- BSPRY (B-box and SPRY domain containing)
- TJAP1 (tight junction associated protein 1)
- HCRT (hypocretin neuropeptide precursor)
- ADD3 (adducin 3)
- CYP2R1 (cytochrome P450 family 2 subfamily R member 1)
- HSPH1 (heat shock protein family H (Hsp110) member 1)
- XK (X-linked Kx blood group antigen, Kell and VPS13A binding protein)
- GRN (granulin precursor)
- HIGD2A (HIG1 hypoxia inducible domain family member 2A)
- CCDC22 (CCC complex scaffolding subunit CCDC22)
- ELAVL1 (ELAV like RNA binding protein 1)
- ADH5 (alcohol dehydrogenase 5 (class III), chi polypeptide)
- DNMT3L (DNA methyltransferase 3 like)
- CRY2 (cryptochrome circadian regulator 2)
- PTK2B (protein tyrosine kinase 2 beta)
- RPS6KA1 (ribosomal protein S6 kinase A1)
- PRC1 (protein regulator of cytokinesis 1)
- B3GALT4 (beta-1,3-galactosyltransferase 4)

Down-regulated or lower (42):
- ADAMTS7 (ADAM metallopeptidase with thrombospondin type 1 motif 7)
- ADK (adenosine kinase)
- APBA2 (amyloid beta precursor protein binding family A member 2)
- ASB4 (ankyrin repeat and SOCS box containing 4)
- ATRX (ATRX chromatin remodeler)
- BHLHE40 (basic helix-loop-helix family member e40)
- BLMH (bleomycin hydrolase)
- BNIP3 (BCL2 interacting protein 3)
- BRF2 (BRF2 general transcription factor IIIB subunit)
- C2 (complement C2)
- CALU (calumenin)
- CAPN3 (calpain 3)
- CAPNS1 (calpain small subunit 1)
- CAPRIN1 (cell cycle associated protein 1)
- CCDC33 (coiled-coil domain containing 33)
- CCDC40 (coiled-coil domain 40 molecular ruler complex subunit)
- CDC14B (cell division cycle 14B)
- CHRNA4 (cholinergic receptor nicotinic alpha 4 subunit)
- CLDN11 (claudin 11)
- CLU (clusterin)
- CMA1 (chymase 1)
- CNOT4 (CCR4-NOT transcription complex subunit 4)
- COPE (coat protein complex I subunit epsilon)
- CTTN (cortactin)
- DCP1A (decapping mRNA 1A)
- DLEC1 (DLEC1 cilia and flagella associated protein)
- DNAH6 (dynein axonemal heavy chain 6)
- FAM234B (family with sequence similarity 234 member B)
- FERMT2 (FERM domain containing kindlin 2)
- FZD1 (frizzled class receptor 1)
- GPR161 (G protein-coupled receptor 161)
- IGFALS (insulin like growth factor binding protein acid labile subunit)
- IKBKE (inhibitor of nuclear factor kappa B kinase subunit epsilon)
- IL1R1 (interleukin 1 receptor type 1)
- INTS3 (integrator complex subunit 3)
- NPR2 (natriuretic peptide receptor 2)
- NUDT21 (nudix hydrolase 21)
- POLR2K (RNA polymerase II, I and III subunit K)
- PSMG1 (proteasome assembly chaperone 1)
- SPAG7 (sperm associated antigen 7)
- TRIM2 (tripartite motif containing 2)
- ZNF10 (zinc finger protein 10)
